Organism: Homo sapiens
Source: Harmonizome dataset LINCS L1000 CMAP Signatures of Differentially Expressed Genes for Small Molecules
Set type: small molecule perturbation
Association: gene-small molecule associations by differential expression of gene following small molecule perturbation
Measurement: gene expression by L1000 assay

Increased expression (82):
- SCPEP1 (serine carboxypeptidase 1)
- ACO2 (aconitase 2)
- ORAI3 (ORAI calcium release-activated calcium modulator 3)
- CYFIP2 (cytoplasmic FMR1 interacting protein 2)
- MYO6 (myosin VI)
- PPL (periplakin)
- NSDHL (NAD(P) dependent 3-beta-hydroxysteroid dehydrogenase NSDHL)
- LDLR (low density lipoprotein receptor)
- CCNG2 (cyclin G2)
- PYCARD (PYD and CARD domain containing)
- GADD45A (growth arrest and DNA damage inducible alpha)
- TNFRSF21 (TNF receptor superfamily member 21)
- 1060P11.3
- NACC2 (NACC family member 2)
- DUSP4 (dual specificity phosphatase 4)
- LIMCH1 (LIM and calponin homology domains 1)
- GM2A (ganglioside GM2 activator)
- FDPS (farnesyl diphosphate synthase)
- CBLB (Cbl proto-oncogene B)
- HMGCR (3-hydroxy-3-methylglutaryl-CoA reductase)
- NEU1 (neuraminidase 1)
- FTH1 (ferritin heavy chain 1)
- TRAPPC6A (trafficking protein particle complex subunit 6A)
- ERG28 (ergosterol biosynthesis 28 homolog)
- GPX1 (glutathione peroxidase 1)
- ABHD4 (abhydrolase domain containing 4, N-acyl phospholipase B)
- PIK3C2B (phosphatidylinositol-4-phosphate 3-kinase catalytic subunit type 2 beta)
- NUPR1 (nuclear protein 1, transcriptional regulator)
- TPP1 (tripeptidyl peptidase 1)
- GRN (granulin precursor)
- BLNK (B cell linker)
- CDKN1A (cyclin dependent kinase inhibitor 1A)
- ASS1 (argininosuccinate synthase 1)
- SREBF2 (sterol regulatory element binding transcription factor 2)
- FAM50A (family with sequence similarity 50 member A)
- GAS6 (growth arrest specific 6)
- TXNIP (thioredoxin interacting protein)
- CREG1 (cellular repressor of E1A stimulated genes 1)
- DHCR24 (24-dehydrocholesterol reductase)
- IDI1 (isopentenyl-diphosphate delta isomerase 1)
- RAP2A (RAP2A, member of RAS oncogene family)
- MSMO1 (methylsterol monooxygenase 1)
- SLC16A7 (solute carrier family 16 member 7)
- ZMAT3 (zinc finger matrin-type 3)
- NFIL3 (nuclear factor, interleukin 3 regulated)
- MTSS1 (MTSS I-BAR domain containing 1)
- TM7SF2 (transmembrane 7 superfamily member 2)
- GSDME (gasdermin E)
- HMGCS1 (3-hydroxy-3-methylglutaryl-CoA synthase 1)
- GCLC (glutamate-cysteine ligase catalytic subunit)
- FABP1 (fatty acid binding protein 1)
- FADS1 (fatty acid desaturase 1)
- ATP6AP1 (ATPase H+ transporting accessory protein 1)
- SC5D (sterol-C5-desaturase)
- PLCB4 (phospholipase C beta 4)
- TSKU (tsukushi, small leucine rich proteoglycan)
- SQLE (squalene epoxidase)
- TIPARP (TCDD inducible poly(ADP-ribose) polymerase)
- CTSD (cathepsin D)
- SCD (stearoyl-CoA desaturase)
- VAT1 (vesicle amine transport 1)
- MXI1 (MAX interactor 1, dimerization protein)
- FASN (fatty acid synthase)
- GNPDA1 (glucosamine-6-phosphate deaminase 1)
- CYP51A1 (cytochrome P450 family 51 subfamily A member 1)
- LSS (lanosterol synthase)
- ALDOC (aldolase, fructose-bisphosphate C)
- CTSA (cathepsin A)
- VEGFA (vascular endothelial growth factor A)
- DHCR7 (7-dehydrocholesterol reductase)
- TOX3 (TOX high mobility group box family member 3)
- SLC2A6 (solute carrier family 2 member 6)
- TRIM22 (tripartite motif containing 22)
- ACAT2 (acetyl-CoA acetyltransferase 2)
- FDFT1 (farnesyl-diphosphate farnesyltransferase 1)
- IGF2R (insulin like growth factor 2 receptor)
- HACD1 (3-hydroxyacyl-CoA dehydratase 1)
- IDH1 (isocitrate dehydrogenase (NADP(+)) 1)
- RAP1GAP (RAP1 GTPase activating protein)
- FADS2 (fatty acid desaturase 2)
- INSIG1 (insulin induced gene 1)
- ACSL1 (acyl-CoA synthetase long chain family member 1)

Decreased expression (105):
- AKAP12 (A-kinase anchoring protein 12)
- ALDH1A3 (aldehyde dehydrogenase 1 family member A3)
- ARHGDIB (Rho GDP dissociation inhibitor beta)
- ASPM (assembly factor for spindle microtubules)
- AURKA (aurora kinase A)
- AURKB (aurora kinase B)
- BIRC5 (baculoviral IAP repeat containing 5)
- BUB1 (BUB1 mitotic checkpoint serine/threonine kinase)
- CCL2 (C-C motif chemokine ligand 2)
- CCNA2 (cyclin A2)
- CDC25A (cell division cycle 25A)
- CDC6 (cell division cycle 6)
- CDCA3 (cell division cycle associated 3)
- CDH2 (cadherin 2)
- CDK1 (cyclin dependent kinase 1)
- CENPA (centromere protein A)
- CENPN (centromere protein N)
- CENPU (centromere protein U)
- CEP55 (centrosomal protein 55)
- CHEK1 (checkpoint kinase 1)
- CKS2 (CDC28 protein kinase regulatory subunit 2)
- CRIP1 (cysteine rich protein 1)
- CSE1L (chromosome segregation 1 like)
- CXCL8 (C-X-C motif chemokine ligand 8)
- DIRAS3 (DIRAS family GTPase 3)
- DKK1 (dickkopf Wnt signaling pathway inhibitor 1)
- DLGAP5 (DLG associated protein 5)
- DNAJC9 (DnaJ heat shock protein family (Hsp40) member C9)
- DONSON (DNA replication fork stabilization factor DONSON)
- DTL (denticleless E3 ubiquitin protein ligase adapter)
- EFEMP1 (EGF-like fibulin extracellular matrix protein 1)
- F2RL1 (F2R like trypsin receptor 1)
- FANCI (FA complementation group I)
- FEN1 (flap structure-specific endonuclease 1)
- FOXM1 (forkhead box M1)
- GINS2 (GINS complex subunit 2)
- H2AX (H2A.X variant histone)
- HAT1 (histone acetyltransferase 1)
- HJURP (Holliday junction recognition protein)
- HNRNPAB (heterogeneous nuclear ribonucleoprotein A/B)
- HSPH1 (heat shock protein family H (Hsp110) member 1)
- IGFBP3 (insulin like growth factor binding protein 3)
- IGFBP5 (insulin like growth factor binding protein 5)
- IGFBP7 (insulin like growth factor binding protein 7)
- IL1R2 (interleukin 1 receptor type 2)
- KIF11 (kinesin family member 11)
- KIF14 (kinesin family member 14)
- KIF18B (kinesin family member 18B)
- KRT19 (keratin 19)
- KRT7 (keratin 7)
- LAMP5 (lysosome associated membrane protein 5)
- LSM3 (LSM3 homolog, U6 small nuclear RNA and mRNA degradation associated)
- LTF (lactotransferrin)
- MAD2L1 (mitotic arrest deficient 2 like 1)
- MARCKS (myristoylated alanine rich protein kinase C substrate)
- MCM10 (minichromosome maintenance 10 replication initiation factor)
- MCM4 (minichromosome maintenance complex component 4)
- MCM7 (minichromosome maintenance complex component 7)
- MELK (maternal embryonic leucine zipper kinase)
- MGP (matrix Gla protein)
- MIS18A (MIS18 kinetochore protein A)
- MKI67 (marker of proliferation Ki-67)
- MT1M (metallothionein 1M)
- MYBL2 (MYB proto-oncogene like 2)
- MYCBP (MYC binding protein)
- NCAPG (non-SMC condensin I complex subunit G)
- NCAPH (non-SMC condensin I complex subunit H)
- NUSAP1 (nucleolar and spindle associated protein 1)
- OIP5 (Opa interacting protein 5)
- ORC6 (origin recognition complex subunit 6)
- PARP2 (poly(ADP-ribose) polymerase 2)
- PBK (PDZ binding kinase)
- POLE2 (DNA polymerase epsilon 2, accessory subunit)
- PRC1 (protein regulator of cytokinesis 1)
- PRIM1 (DNA primase subunit 1)
- RAD51 (RAD51 recombinase)
- RBP1 (retinol binding protein 1)
- RDX (radixin)
- RFC3 (replication factor C subunit 3)
- RFC4 (replication factor C subunit 4)
- RFC5 (replication factor C subunit 5)
- RGS4 (regulator of G protein signaling 4)
- RNASEH2A (ribonuclease H2 subunit A)
- RRM1 (ribonucleotide reductase catalytic subunit M1)
- RRM2 (ribonucleotide reductase regulatory subunit M2)
- SERPINE1 (serpin family E member 1)
- SHCBP1 (SHC binding and spindle associated 1)
- SLC4A4 (solute carrier family 4 member 4)
- SPC25 (SPC25 component of NDC80 kinetochore complex)
- SPDL1 (spindle apparatus coiled-coil protein 1)
- SRSF6 (serine and arginine rich splicing factor 6)
- SUV39H1 (SUV39H1 histone lysine methyltransferase)
- TAGLN (transgelin)
- TAGLN2 (transgelin 2)
- TNC (tenascin C)
- TPM1 (tropomyosin 1)
- TPRKB (TP53RK binding protein)
- TPX2 (TPX2 microtubule nucleation factor)
- TRBC1 (T cell receptor beta constant 1)
- TREM1 (triggering receptor expressed on myeloid cells 1)
- TRIP13 (thyroid hormone receptor interactor 13)
- TTK (TTK protein kinase)
- UBE2C (ubiquitin conjugating enzyme E2 C)
- VRK1 (VRK serine/threonine kinase 1)
- ZWINT (ZW10 interacting kinetochore protein)

Gene set: BRD-K36740062_GSK-1070916_A549_24_h_10_um
